Gene list: GSE185519 4 V 2 GILTERITINIB HUMAN
Species: Homo sapiens
Database: Enrichr library RummaGEO DrugPerturbations 2025
Study: GSE185519
Set type: genes differentially expressed after treatment with a drug or compound
Resource: https://rummageo.com/

Up-regulated or higher (1364):
AAMDC, AARD, ABCA5, ABCA7, ABCB8, ABCC10, ABCC6, ABCD4, ABHD10, ABHD12B, ABHD18, ABHD2, ABRAXAS1, ABTB1, ABTB2, ACAD11, ACP6, ADA, ADAMTS1, ADAT2, ADCK1, ADGRL1, ADGRL3, ADRB1, AFF3,
AGO1, AGO3, AHDC1, AHI1, AIG1, AJM1, AKAP10, AKAP11, AKAP17A, AKAP9, ALAD, ALAS1, ALDH5A1, ALG6, ALKBH1, ALPK1, ALPK3, ALS2, AMMECR1, AMY2B, ANAPC4, ANKAR, ANKFN1, ANKMY1, ANKRD13D,
ANKRD18A, ANKRD22, ANKRD24, ANKRD26, ANKRD33B, ANKRD36, ANKRD36C, ANKRD44, ANKZF1, ANO9, ANTXR2, ANXA1, AP3M1, AP3M2, APLP2, APOBEC3F, APP, APPL2, AQP7B, ARAP1, ARGLU1, ARHGAP15, ARHGAP25, ARHGAP32, ARHGEF18,
ARID4A, ARID5B, ARL11, ARL13B, ARL14EP, ARL17B, ARMC7, ARRDC1, ARTN, ASAH1, ATF6B, ATF7IP2, ATG14, ATG16L1, ATG2A, ATG9A, ATP11A, ATP23, ATP6V0A2, ATP6V1C2, ATP8A1, ATP9B, ATRN, ATXN1, ATXN2,
B3GNT8, B4GALT5, BASP1, BAZ1A, BBS2, BBX, BCL11A, BCL2L11, BCO2, BEGAIN, BEND5, BICD2, BICDL1, BIVM-ERCC5, BMAL2, BMF, BMP2, BMP2K, BMP8B, BMPR2, BPI, BRAF, BRD10, BRIP1, BRPF3,
BTAF1, BTBD7, C1QTNF6, C3, C3orf62, C6orf58, C8orf48, CACUL1, CADM1, CADPS, CALCOCO1, CAPN3, CAPRIN2, CAPZB, CARD8, CASP10, CASP8AP2, CATSPER2, CATSPERG, CBFA2T2, CBFA2T3, CBL, CBX2, CBX8, CBY1,
CCDC106, CCDC125, CCDC14, CCDC146, CCDC169, CCDC180, CCDC191, CCDC194, CCDC200, CCDC32, CCDC39, CCDC66, CCDC77, CCDC8, CCDC82, CCDC88B, CCDC93, CCDC9B, CCL16, CCN5, CCNA1, CCNL2, CCR2, CD109, CD164,
CD300LB, CD38, CD93, CDK9, CEBPD, CELA2B, CELSR3, CEND1, CEP120, CEP135, CEP152, CEP162, CEP164, CEP192, CEP290, CEP43, CEP44, CEP63, CEP85, CFAP36, CFAP44, CFAP70, CHD7, CHI3L1, CHML,
CHORDC1, CHRFAM7A, CHRNA10, CHRNA2, CIPC, CLCC1, CLCN6, CLCN7, CLDN15, CLEC2D, CLHC1, CLIP3, CLK4, CLN5, CLN8, CLTA, CMPK1, CMTM1, CNPPD1, CNTLN, CNTN4, CNTRL, COL18A1, COL23A1, COLEC11,
COLGALT1, COLQ, COX10, COX11, COX20, CPLANE2, CPM, CPNE3, CPNE5, CPT1B, CPTP, CREB3L2, CRELD1, CROT, CSF3R, CUL9, CUX1, CWF19L2, CYB5A, CYB5R3, CYBB, CYP1B1, CYP4V2, CYTH3, D2HGDH,
DAB2, DAG1, DAPP1, DBNDD2, DBT, DCAF6, DCBLD2, DDI2, DDX60L, DECR1, DENND1B, DENND2D, DENND4A, DGCR6L, DGKQ, DHRS9, DIAPH1, DIRAS3, DISP2, DLG1, DMXL1, DNAJA4, DNAJB1, DNAJC1, DNASE1,
DNASE2, DNHD1, DOCK4, DOP1A, DOT1L, DPEP2, DPP7, DTNA, DTWD1, DUSP16, DUSP18, DUSP19, DUSP22, DUSP7, DYNC1I1, DYNLT5, E2F8, EDRF1, EED, EEF1A1, EEF1B2, EFCAB12, EFCAB13, EFCAB7, EFHC1,
EFNB1, EGFL8, EIF2AK4, EIF3H, EIF4A2, ELL2, ELOVL2, EMC10, ENTPD4, EPG5, EPHB4, EPHB6, EPN2, ERAP1, ERCC6L2, ERFL, ERLIN1, ERMP1, ERN1, ERVW-1, ESRRA, ETS1, ETV6, EXD2, EXOC3,
EXOC6B, EYA3, EZH1, FA2H, FAABTP, FAAP24, FAM107B, FAM174B, FAM193A, FAM193B, FAM219A, FAM222B, FAM76B, FAN1, FANCM, FBXL20, FBXL4, FBXO45, FBXO8, FCHO1, FCSK, FER, FGD4, FGFBP3, FGL1,
FHIP2A, FHIP2B, FIG4, FILIP1L, FLCN, FLT4, FLYWCH1, FMNL3, FMR1, FNBP4, FNDC3B, FNIP1, FOS, FOSL2, FOXO4, FRMD3, FRMD8, FRMPD3, FRRS1, FRY, FSTL5, FUBP1, FUT8, FXR2, FYB1,
FYRD1, FZD6, FZD8, GAA, GAB3, GABPB2, GABRA4, GALNT10, GANC, GAPT, GCHFR, GDNF, GGACT, GID4, GIGYF1, GIT2, GK5, GKAP1, GLG1, GLOD4, GLYAT, GM2A, GNPDA1, GOLGA1, GOLGA4,
GOLGA6L9, GOLGA7, GOLGA8A, GOLGA8B, GOLGA8H, GOLGA8K, GPATCH2, GPATCH2L, GPC2, GPD2, GPM6B, GPR139, GPR160, GPR176, GPT, GPX1, GPX7, GRAMD2B, GRIPAP1, GRN, GSDMB, GSE1, GTF2E1, GTF2E2, GTF2F1,
GTF3A, GTPBP10, GXYLT2, H3-3B, HACE1, HARBI1, HCN3, HDAC4, HDAC9, HEBP2, HECTD1, HECTD4, HELB, HEMK2, HES6, HEXA, HEXD, HIF3A, HIPK1, HLA-A, HLA-C, HMBOX1, HMG20A, HMGA1, HMGN5,
HNRNPH1, HOMEZ, HOXC6, HPS5, HRH4, HSD17B4, HSPA1B, HTATIP2, HTR2A, HTR2B, ID3, IDUA, IER5L, IFFO1, IFNAR2, IFT27, IFTAP, IGF1R, IGIP, IGSF9B, IL13RA1, IL6R, ILDR2, INAVA, INCENP,
INHBA, INIP, INPP4A, INPP5F, INPP5J, INSR, INTS3, INTS6, INTS6L, INTU, IP6K1, IPO13, IPPK, IQCB1, IQCE, IQGAP2, IRAK4, IRF1, IRF2, IRS2, IRX3, ITGA4, ITGA5, ITGAL, ITGAV,
ITGB1, ITPKB, ITPR2, ITPRIPL2, JARID2, JMJD7-PLA2G4B, JRK, JRKL, KANSL1, KANSL3, KANTR, KBTBD11, KBTBD7, KCNA7, KCNC3, KCNE3, KCNJ12, KCNQ3, KCNS3, KCTD13, KCTD7, KDM2A, KDM6B, KHDC4, KHDRBS3,
KHNYN, KIAA0930, KIDINS220, KIF18B, KIF20B, KIF27, KLC3, KLF3, KLF5, KLHDC1, KLHDC10, KLHL23, KLHL24, KLHL29, KLHL33, KLHL36, KLHL4, KLLN, KMT2B, KMT2C, KMT2D, KMT2E, KRCC1, KRIT1, KTN1,
L1TD1, L3HYPDH, LAIR1, LAMP2, LAPTM4B, LCP2, LDB2, LDHD, LENG9, LGALS9, LIG4, LILRB5, LIME1, LIMK1, LIN7A, LIN7B, LITAF, LMBRD1, LMF1, LMLN, LMNA, LMTK3, LNPK, LNX2, LONRF3,
LOXHD1, LPAR2, LPAR4, LRFN3, LRIF1, LRIG2, LRRC37A2, LRRC61, LRRC69, LRRC8B, LRRK2, LSM14B, LSP1, LUC7L, LYSMD3, LYST, LZTS2, MAB21L3, MAN2A2, MAN2B2, MANBA, MAP10, MAP3K10, MAP3K11, MAP3K5,
MAPK10, MAPK13, MAPK14, MAPK8IP3, MAPK9, MARCHF2, MARF1, MARK3, MAST3, MATCAP1, MBD1, MBD4, MBD6, MCU, MDM4, MED23, MEFV, MEIOB, MELTF, MEST, METTL22, MFSD2A, MGAT4A, MGMT, MICA,
MIDN, MIMS2, MINAR1, MINK1, MIS18BP1, MITD1, MLF1, MLH3, MLLT6, MLXIP, MMAB, MMP17, MON2, MPIG6B, MPPE1, MPV17L, MRI1, MRPS10, MS4A4A, MS4A4E, MS4A6A, MSH5, MSL3, MSL3B, MT1F,
MT1M, MT2A, MTERF1, MTG1, MTMR11, MTMR3, MTURN, MUC19, MVB12B, MXRA7, MYB, MYCBP2, MYCBPAP, MYH7B, MYO15B, MYO1F, MYO5B, MYSM1, MYT1, NAA40, NAPSA, NBDY, NBPF12, NBPF19, NBPF20,
NBPF3, NBR1, NCALD, NCKAP1L, NCKIPSD, NCOA2, NCOA4, NDRG1, NEIL1, NEIL3, NFAT5, NFATC2, NFE2L3, NFRKB, NFS1, NFXL1, NFYA, NHLRC2, NHSL2, NIPAL2, NKTR, NLGN3, NLRC5, NLRP4, NME4,
NMUR1, NNAT, NOTCH2, NOTCH2NLC, NOXA1, NPAT, NPC2, NPEPPS, NPHP3, NPIPB11, NPIPB13, NPIPB2, NPIPB5, NPIPB7, NPRL2, NRBP1, NRDC, NREP, NT5C2, NUP210, NUP35, NUP62CL, NUSAP1, NUTM2E, OCIAD2,
OCRL, OFD1, OGG1, OLR1, OPLAH, OR52K2, OR6C6, OSBP2, OSTM1, OTUD3, OXCT2, P2RX4, P2RY2, P3H3, P4HTM, PABPC1, PACS2, PADI2, PAF1, PAFAH2, PAN3, PANK1, PAQR6, PARP10, PARP6,
PARVG, PATL2, PATZ1, PAXBP1, PBX2, PBXIP1, PCDHGA4, PCGF3, PCGF5, PCMTD1, PCSK6, PDE7A, PDGFA, PDK3, PDXK, PDZD7, PEAK1, PECAM1, PER2, PHC3, PHF12, PHF8, PHKA2, PIAS2, PIEZO2,
PIGL, PIGM, PIGN, PIGT, PIK3C2A, PIK3R2, PILRB, PIM3, PINK1, PIP4K2C, PIP4P1, PIP4P2, PITPNC1, PIWIL4, PKN2, PKP4, PLA2G6, PLAC8, PLAG1, PLBD2, PLCE1, PLCG1, PLCL2, PLEC, PLEKHA8,
PLEKHG4, PLGLB2, PLK2, PLPPR3, PLS1, PLXNB1, PM20D1, PM20D2, PMFBP1, PML, PNKD, PNPLA4, PNRC1, PODXL2, POFUT2, POGZ, POLG2, POLH, POLI, POLM, POMGNT2, POMT1, POTEF, POU2F1, POU2F2,
POU4F1, PPARA, PPARG, PPFIBP2, PPID, PPIL4, PPME1, PPP1R11, PPP1R12B, PPP1R13L, PPP1R3B, PPP1R3E, PPP2R3B, PPP2R5B, PPP3CA, PPP6R2, PPWD1, PRDM13, PRDM4, PRDM8, PREX1, PRG2, PRICKLE1, PRKACB, PRKD2,
PROC, PROSER1, PRP4K, PRPF39, PRPF4, PRR14L, PRR33, PRRG4, PRSS12, PRUNE2, PTAR1, PTBP2, PTGES2, PTGR3, PTMA, PTPDC1, PTPN22, PTPN3, PTPN4, PTPRB, PTPRJ, PTPRS, PTTG1IP, PURA, PXDN,
QPCT, R3HDM2, RAB11FIP4, RAB27A, RAB33B, RAB3D, RAB7B, RABGAP1, RABGAP1L, RAD52, RAD54L2, RADIL, RALGAPA2, RALGAPB, RASA2, RASAL2, RASSF7, RBKS, RBM12B, RBM5, RC3H1, RC3H2, RCOR3, RCSD1, RDH10,
RDH13, RDX, REL, RELCH, RELL2, RENBP, RET, RETREG3, RFX1, RFX8, RGL2, RGPD8, RGS18, RHOBTB1, RHOBTB2, RMND5B, RNF122, RNF123, RNF146, RNF150, RNF166, RNF169, RNF19A, RNF207, RNF217,
RNF227, RNF24, RNF39, RNF44, RNPC3, ROBO3, RPAP2, RPL11, RPL13A, RPL15, RPL18A, RPL21, RPL22, RPL23A, RPL27, RPL27A, RPL36A, RPL36A-HNRNPH2, RPL6, RPLP1, RPP25, RPS11, RPS12, RPS18, RPS19,
RPS27, RPS28, RPS4X, RPS6, RPS6KL1, RPS8, RRBP1, RSRC1, RSRP1, RTL8C, RYR2, S1PR3, SACK1C, SASH1, SBDS, SBF2, SCAI, SCUBE3, SCX, SCYL2, SCYL3, SDCBP, SDSL, SECISBP2L, SEL1L,
SEL1L3, SELENON, SEMA3A, SEMA4G, SEMA6A, SEMA6B, SENP7, SEPHS2, SEPTIN11, SEPTIN8, SERINC5, SERPINB10, SERPINB2, SERPINB8, SERPINF1, SERPINI2, SESN3, SETD5, SETDB2, SFMBT2, SFTPA2, SGK3, SGPL1, SH2B1, SH3BP2,
SH3BP5L, SH3GLB2, SH3RF1, SH3YL1, SHISA2, SHISAL2A, SHOX2, SHPRH, SHQ1, SIGIRR, SIGLEC6, SIK2, SIKE1, SIMC1, SIPA1L2, SIPA1L3, SIRPB1, SIRT5, SKIL, SLC12A2, SLC15A2, SLC15A4, SLC17A5, SLC1A3, SLC22A15,
SLC22A5, SLC23A1, SLC25A20, SLC25A35, SLC25A42, SLC25A5, SLC26A1, SLC26A2, SLC27A4, SLC2A11, SLC2A13, SLC2A5, SLC30A7, SLC35A1, SLC35E2B, SLC38A1, SLC39A10, SLC41A3, SLC44A1, SLC45A4, SLC48A1, SLC5A3, SLC60A2, SLC67A2, SLC8B1,
SLC9A3, SLFN11, SLFN13, SLX4IP, SMAD1, SMAD4, SMAD5, SMAD6, SMAD7, SMC4, SMG1, SMG7, SMG9, SMIM8, SMURF2, SMYD4, SNAI3, SNAPC3, SNRK, SNX16, SNX27, SOS1, SOX13, SOX4, SPACA5,
SPAG6, SPATA31A7, SPATA7, SPHK1, SPMIP4, SPRY1, SPSB3, SPTLC1, SREK1, SRGAP2, SRPK1, SRPRA, SRPX, SS18L1, SSBP2, SSH2, ST3GAL1, ST3GAL3, ST3GAL6, ST6GAL2, ST8SIA4, STARD3, STARD8, STARD9, STAT2,
STAT5A, STIM2, STK36, STRBP, STRIP2, STX16, STX18, STX3, STX8, STXBP4, SUCNR1, SUPT20H, SUSD6, SUZ12, SWAP70, SWT1, SYCP2L, SYNGR1, SYTL1, SZT2, TAF1D, TAFA2, TANGO2, TAOK2, TAOK3,
TAPBPL, TARBP1, TAS2R20, TASL, TAX1BP1, TBC1D2, TBC1D20, TBC1D32, TBC1D3B, TBC1D3L, TBX3, TBX6, TCF19, TCF7L1, TCFL5, TDRD3, TDRD7, TECPR1, TENT5A, TEPSIN, TES, TET1, TET2, TET3, TFDP2,
TFE3, TFEC, TGFBR1, TGM5, THSD7A, THTPA, TICAM1, TIFA, TIGD2, TLCD4-RWDD3, TLE1, TLE5, TLR6, TM7SF3, TMBIM1, TMCO4, TMEM156, TMEM170B, TMEM238, TMEM260, TMEM63A, TMEM71, TMTC2, TMTC4, TMUB2,
TNFSF14, TNIP2, TNRC6A, TNRC6B, TNXB, TOB2, TOM1L2, TOP1MT, TOR1B, TOX, TPCN1, TPPP, TPT1, TRAPPC10, TRIB2, TRIM23, TRIM32, TRIM38, TRIM52, TRIM56, TRIM68, TRIM74, TRIP11, TRIQK, TRMT11,
TRMT13, TRNT1, TRPC4AP, TRPM7, TSGA10, TSLIG3C, TSNARE1, TSSK6, TTC14, TTC17, TTC3, TTC7A, TTL, TTPAL, TTR, TUBD1, TUBGCP6, TUSC1, TUT4, UBAP1, UBE2O, UBE4B, UBN2, UBR2, UBTF,
UBXN4, UNKL, UPF1, UQCRH, URGCP, USF2, USP45, USP53, USP6, UTP6, UTY, UVSSA, VAMP1, VEZF1, VPS13A, VPS13C, VPS13D, VPS16, VPS37A, WASHC3, WDFY2, WDFY3, WDR1, WDR24, WDR47,
WDR49, WHAMM, WNT7B, WSB1, XYLT1, YEATS2, YIPF1, YJEFN3, ZBED8L, ZBTB18, ZBTB25, ZBTB34, ZBTB37, ZBTB40, ZBTB41, ZBTB43, ZBTB44, ZC3H11A, ZC3H6, ZC3H8, ZC3HAV1L, ZC4H2, ZCWPW1, ZDHHC2, ZDHHC23,
ZEB1, ZFHX3, ZFP14, ZFP36, ZFP62, ZFP69B, ZFTRAF1, ZFYVE26, ZGPAT, ZIC2, ZIM3, ZKSCAN1, ZKSCAN4, ZKSCAN8, ZMAT1, ZMIZ2, ZMYM2, ZMYND8, ZNF169, ZNF175, ZNF184, ZNF2, ZNF205, ZNF212, ZNF215,
ZNF224, ZNF234, ZNF248, ZNF251, ZNF267, ZNF274, ZNF28, ZNF311, ZNF322, ZNF333, ZNF337, ZNF343, ZNF345, ZNF350, ZNF397, ZNF417, ZNF429, ZNF431, ZNF438, ZNF441, ZNF445, ZNF449, ZNF454, ZNF473, ZNF490,
ZNF493, ZNF512B, ZNF517, ZNF526, ZNF554, ZNF557, ZNF561, ZNF587, ZNF589, ZNF594, ZNF613, ZNF614, ZNF638, ZNF646, ZNF671, ZNF700, ZNF714, ZNF740, ZNF765, ZNF770, ZNF774, ZNF780A, ZNF780B, ZNF783, ZNF785,
ZNF8, ZNF81, ZNF816, ZNF823, ZNF845, ZNF862, ZNF891, ZNF91, ZNFX1, ZNRF2, ZP3, ZSCAN30, ZSWIM3, ZSWIM4

Down-regulated or lower (543):
LILRB1, GAPDH, RCN1, DNAJC5, CPZ, CXCR4, SPIB, PLIN2, SORT1, GLIPR1, MOSPD3, RAD23A, GTF2H3, ASNS, SLC2A1, CCL5, TBC1D30, MCUB, HLA-DPA1, CORO1C, ANXA2, FCGR2B, OLFML2A, ALOX12, TMSB10,
CALB2, RASGRF1, GNL1, SMYD3, ADSL, YWHAQ, CAPN2, PLK1, ADPRH, RFTN1, BATF3, DHCR7, EGLN1, PTPRA, PARVB, PBK, SIGMAR1, TNNT1, NIP7, LAMC1, PTGS1, TUBA1A, SNRPE, EPB41L3, ABCA1,
SLC39A8, SLC1A5, FDFT1, CTSZ, NRROS, ASL, DEMA1, ACSS2, USP5, PLEKHG3, CD53, DARS1, TPM4, NDST1, CD163L1, SS18L2, HS6ST1, PTPN6, EBF3, PLAU, PRKAA1, PEA15, KIF26B, YPEL3, LAMP5,
ACLY, SLC28A3, CD180, CALHM3, FXYD5, DAZAP2, JUND, FBXO16, NOM1, PSMB9, ST6GALNAC6, LILRB2, TDRKH, YPEL2, EIF1, CLIC4, CSF1, CALHM2, ERC2, CTSH, ADAMTS14, SH3BP5, SH3BP4, VEGFA, AGXT,
CDK14, ASGR2, APOC2, KLHL15, CTNNAL1, FBN2, GAMT, SPARC, DOK3, FPR1, SLC25A32, XBP1, PLAUR, TSR1, FURIN, RAB33A, PLIN3, AOC1, DDN, MUSK, ARHGEF10L, EMILIN2, TAGLN2, MRPS21, REEP5,
PEBP1, PTPN9, CSF2RB, DLX1, IFI16, RNF145, MAGEF1, APOBEC3C, CHST2, YARS1, PNMA1, DALRD3, LIMD2, KCTD17, DTD1, ITGB5, CMTM6, VSIG2, MIER2, GNAS, GSDME, HMGCS1, GRPEL1, CPNE7, COL27A1,
UTP4, CCL3L1, SZRD1, HLA-DRB1, KANK2, USP48, TCF15, SV2A, MID1IP1, ILK, ICAM4, PTMS, PSKH2, IFITM1, PSTPIP2, PSPH, FMC1-LUC7L2, HNRNPC, NMT2, ACTG1, RAB32, MGST2, NRM, HCST, PHETA2,
PTGR1, ARHGEF7, TTC28, ANXA6, EIF2S2, CD276, H3-3B, SQLE, STING1, ITM2C, DENND10, ZNF286A, PLEKHO1, TARS1, NOP16, IGFBP4, IGFBP2, TMEM154, EIF3J, PVR, CDCA7, TNFRSF8, UCP2, ABI2, YWHAZ,
ARL4C, TENT5C, STS, HSPA9, ADGRE5, C19orf38, DPYSL3, CD9, LONP1, NIPSNAP1, PYGL, PGAM4, TMEM255A, GPR35, MCAT, CMTM3, ARMH1, CXCR3, CDCA8, CALM3, PRPF19, LANCL2, PIK3R6, SSR1, MICAL1,
CERCAM, QPRT, LOC102724560, RBM47, PNKD, AACS, ADGRG3, MRFAP1, SLC39A4, GJA3, IL10RA, AGAP3, APH1A, CLIC1, CD74, PXMP2, GALM, SLC39A1, WSB2, HCLS1, DBI, RAB31, JPT1, DNAJA2, RHOB,
PLAGL1, LYRM1, SOCS3, PPP1R14C, SUSD3, LY6E, SRD5A1, GCAT, DENR, NEURL1B, EMID1, ATF4, MPO, FLVCR2, FGL2, TNS1, AASDHPPT, CCDC25, VCAN, TSPYL1, SERPINB1, LZTS1, SYNPO, STOM, CCL2,
GTPBP6, SARS1, TESC, H1-2, ANXA8L1, CYRIA, ETS2, POLD2, HSPB7, UBE2I, FPGS, SH3PXD2B, GRAMD1C, OPN4, CDPF1, CARD9, ZDHHC14, SIGLEC7, AGK, L1CAM, RDH11, MPZL1, SMURF1, PPP1R3G, PCLAF,
AMOTL1, MYOF, ABCD1, HLA-DQB2, C1orf115, ANKRD35, SOCS1, TRIB3, PIGS, CD70, CD59, CLU, INKA1, CNBP, MTDH, APOL4, STEAP3, WWC1, STC2, CDRT15L2, TOMM22, TPD52, CIITA, HPRT1, HLA-DRA,
STK39, GRAP, MRAS, TIMP2, PRNP, RHBDD2, NOLC1, ATP10A, ERV3-1, NIBAN2, CBFB, TXN2, LEPROTL1, SLC12A7, CARS1, TSHZ3, SMIM3, STARD4, STON1, ELANE, TREML2, PRDX3, PNRC2, SLC50A1, PHGDH,
NAA50, NEU4, PHLDA3, EXOSC5, SPINT2, MMP11, MYO1E, CPPED1, ANKRD27, JUP, RNF103-CHMP3, PUDP, EIF4EBP1, DDX24, CGAS, EEF1A2, IDH1, SNRPA1, KLHDC3, CD55, S100A9, IPO4, RAB35, SPRY2, SOAT2,
FAM216A, FDPS, METTL9, KCNN4, ARFIP1, IFIT2, ARRB1, PCK2, PCBD1, MAP4K1, PIH1D1, ALDOC, RNPEP, TOX4, PRAG1, VIM, OPN3, DLL1, CCDC12, TIAM1, SHMT2, TRPV2, LAMB3, ALDH3B1, CA2,
TRIM16, CCZ1B, ZNF530, GPR183, UBIAD1, S100A8, PTGIR, IRF5, FIBCD1, NOB1, YOD1, CAVIN3, ENSA, CBX6, IL7R, EMP1, ZNF117, MORF4L1, SHLD2, HCK, ATP8B2, GAS6, EIF4H, KLHL13, TSPO,
PSMG2, PTP4A3, GRK5, SCD, SYT12, GGT5, MMP2, PFKM, MRPL9, ARFGAP2, SNX5, EML3, HS3ST1, MRTO4, LGALS3, HAX1, ANXA11, YJU2, ORMDL3, S100A10, OTUD7B, NKD2, DCTPP1, DENND11, LPAR6,
SOCS2, AKR1A1, PPP1R18, AQP3, MAPKAPK3, CLEC5A, SLC2A3, F13A1, MYL12A, CDKN2D, NCS1, PPP1R8, N4BP2L1, ATP1A3, DPYSL2, B4GALNT3, RIN3, PHF10, INHBE, IFI6, ASS1, MAP4K2, RTL6, GATD3, ITPA,
TNFSF13, ELOC, ADCY8, SREBF1, FCGR2A, PPIA, LPAR5, EIF4EBP3, RUNX3, ARMC5, CYBRD1, MRPL54, SLC26A8, SESN2, ANXA2R, INSIG1, ENPP2, FAM89A, GLMP, PPP1R16B, SNX20, FCER1G, SPATC1L, FYN, SIPA1,
SERPINH1, SNPH, COXFA4L2, TMEM14A, TMEM63C, PLB1, PROK2, IL21R, CEACAM21, RIPOR2, NEFH, CISH, DGUOK, MYC, SLC25A15, DDX56, SLC1A4, RAB20, PKM, RTF1, ARHGEF40, TERF2IP, SLC7A8, GYPC, F2RL3,
BIRC5, MMAB, NHERF2, LDLR, RAN, NECAP2, OCIAD1, NID1, RTN4RL1, MRPL3, ELOVL1, YBX2, RAB17, TAC4, CST7, EXOSC7, FADS2, HDIP1
